# MYC KD HUMAN GSE5823 CREEDSID GENE 2702 DOWN

Organism: Homo sapiens
Source: ChEA3 benchmark signatures
Content: genes that go down after a single transcription factor is knocked out, knocked down or overexpressed (GEO study)

Genes (207):
GTF2IRD2B S100A4 PAPSS1 CCNT2-AS1 RNF2 GAPDHS NT5C3B SNRPD2 HLA-DOA TNFSF4 RCC2 EPC2 PADI2 CDK18 HSD17B6 CHIC2 ENDOG CFAP210 PRODH FGF14-AS2 GJA4 COQ10A AMIGO3 ZNF581 BMS1
CCND1 LINC00474 AZGP1P1 NUDT9P1 ABCA17P DBIL5P2 ADO GTF2H3 COMMD9 SLC25A1 RFPL3S LIMA1 MSTO1 EMC3-AS1 SLC30A2 RAB28 PRRC2C SIL1 NNT-AS1 FMO9P PROZ VNN2 OR51I2 SUPV3L1 USP27X
ITLN1 UCMA SHROOM2 DMTF1 MIOX KCNA7 ANKS4B NMUR1 SERPINB11 ZNF117 ASMT SMKR1 WNK4 KIF2C ZNF322P1 ZNF362 HSFX2 PRKG1 TMC2 DLK2 TMEM161A LINC00205 WASF3 ISLR2 KCNS1
RAB33B CELA2A PRTFDC1 PCDHB2 RAB11A GTF2B FAM24A SLC10A1 CNTNAP3 LOXL1 SLC6A20 TMEM219 COPRS C1QTNF9 ZNF780B CEMIP2 CDRT4 MAS1L PRSS50 RILP FAM78A SPTBN5 CALCB NEIL3 MACROD2-AS1
CA4 TESK1 ATAD3B MYL6B NAT14 CDC20B C8A ENTHD1 TENT2 MANEAL MND1 PYCARD OCA2 FAM222A-AS1 CPA4 CCDC3 HCK IL24 CLC TLX3 WFDC21P ZFP91 TAF1 MUC5B ZBTB8A
APOBEC4 SLC35E3 NDUFA8 SGCA SPDL1 RPL41 TUBA3C CASKIN2 MMP27 ZNF558 POLR3G TENT5C MMP24OS FOXD2-AS1 PRR3 EID3 BLNK STAR ZNF595 TBC1D23 ALDH1B1 TMEM100 MAP4 POLR3GL RAB11FIP4
GUCY1A2 ENOPH1 MMP23B WWC2-AS2 NOD1 KLC2 NAA10 ZNF793 ARNT FAM186B LGI1 TBC1D16 LRAT GSDMC BTG2-DT ADCK1 H2BC4 COQ8A H4C15 TRMT112 ZPR1 SDF2 DDRGK1 GNRHR2 SEMG2
PER2 OLFML3 NR1I3 OTOA RBX1 LEFTY2 USP32P2 KRABD2 POU6F2-AS2 MCM3 PLCH2 OR5I1 SGCE FDPSP2 NPY5R GAGE12I KRT15 KHNYN OR14J1 PCDHB14 BEND3 ANKRD10 IFT81 ALG6 ATXN8OS
DNAAF3 CCDC126 CD81 DPH2 ASCL3 IFNA6 UTP3
